NR0B1 knockdown 96h HEPG2
Homo sapiens, Enrichr library L1000 Kinase and GPCR Perturbations

Set type: genes differentially expressed after knockdown, knockout, mutation or overexpression of the named gene
Resource: https://clue.io/

Up-regulated or higher (300):
ABCA2, ABCB11, ABHD18, ACIN1, ACSM1, ACTMAP, AGAP2, AK5, AKR1C4, ALAD, ANKFY1, ANKRD17, AP2B1, APOE, ARFIP1, ARID5A, ARMCX4, ATAD5, ATP6V1C1, ATP6V1D, ATXN10, ATXN2, B9D1, BAZ1B, BEST1,
BRAF, C1orf56, CACNA1B, CARD9, CCDC69, CCDC70, CCIN, CCZ1B, CDC40, CDH15, CEMP1, CENPC, CEP152, CFAP410, CLEC4E, CMC4, CMTR1, CNOT4, COQ9, CPN2, CPSF1, CRYZL1, CSNK1E, CYP7A1, CYSLTR1,
CYTIP, DDB1, DGLUCY, DHRS1, DKFZP434C153, DLX5, DOCK3, DPM3, DRD1, DTNA, DTNB, DTX2P1-UPK3BP1-PMS2P11, DXO, EED, EIF4A2, ELP1, EMX1, ENTPD5, EPN1, ERF, ESR1, ETV6, EVI5, EXOC2, FAM50A,
FAM86C1P, FAM90A1, FBXL2, FBXL4, FBXL8, FGL1, FOXI1, FOXRED2, FRK, FXYD7, GABRB1, GABRR2, GAD2, GALNT8, GCKR, GFRA3, GGTLC2, GHR, GJC2, GOLGA8A, GOLGA8B, GPR162, GPR173, GPT, GRHPR,
GRK1, GRPEL1, H2AC4, H4C2, HCG4, HES2, HIPK2, HMGXB3, HOXC10, HOXD1, HRC, HS1BP3, HS2ST1, IBTK, IDI1, IFI30, IFNA17, IFT38, IL3RA, INPP4A, IRX5, ITPKA, KCNJ4, KLF12, KLF3,
KLHDC2, KLHL26, KNOP1, LAGE3, LEPR, LIG1, LILRA1, LINC01565, LOC100131510, LOC100131532, LOC100507619, LOC389906, LOC400084, LOC79999, LRP5, LRRC40, LTF, LYRM2, MAK, MAPK4, MAST3, MAX, MBD5, MED28, MGAT3,
MIR622, MRPL16, MRPL48, MRPS12, MRTFA, MSH4, MTSS2, MYBBP1A, MYBPC3, MYL7, N4BP1, NCAN, NCKIPSD, NECTIN1, NEDD8, NEIL1, NEK1, NEUROD2, NFKBIB, NFKBIL1, NGLY1, NIPBL, NME8, NR2F6, NSA2,
NUDT3, OASL, OLIG2, ONECUT2, OSBP, PARPBP, PATZ1, PDE6B, PDS5B, PEX16, PGR, PI15, PIDD1, PIGL, PIP5K1A, PISD, PLAC4, PLAG1, PLD2, POLR1F, POP7, POR, PPARA, PPIE, PPP6C,
PREPL, PRKAG2, PRMT7, PRPSAP1, PTEN, PTGS2, PTPN6, PYGL, QTGAL, QTMAN, RAB26, RAC3, RACK1, RAD50, RALGAPA1, RAN, RANBP2, RBBP9, RBM22, RECQL5, RGS10, RIDA, RNF114, RPL19, RREB1,
SASH3, SCN1A, SCTR, SEC61B, SEMA7A, SETD2, SHH, SIKE1, SIL1, SIN3B, SIRT5, SLC12A4, SLC12A5, SLC1A6, SLC25A14, SLC68A1, SLC6A11, SLC9A2, SNTB2, SOD2, SPATA1, SPICE1, SPOUT1, ST8SIA5, STEEP1,
SYT5, TAF1, TASL, TCOF1, TCP11L1, TEX12, THNSL1, TIMM22, TKFC, TMED5, TNFSF11, TOMM40, TRAPPC9, TSPOAP1, TTC38, TTPA, TULP1, TXLNG, TXNDC9, TYMS, UBE2O, UBTF, UCP1, UGT2B4, UQCRC2,
USP9X, VAX2, VCAM1, VDAC1, VEGFB, WDR19, WHRN, WNT11, WT1-AS, WTAP, XIAP, YBX2, ZBTB6, ZCCHC4, ZFP2, ZFP30, ZKSCAN1, ZNF277, ZNF480, ZNF484, ZNF550, ZNF613, ZNF76, ZNF771, ZNF813

Down-regulated or lower (300):
AADAC, ABCD2, ACKR5, ACOT7, ADAM19, ADAM2, ADD3, AGTR2, AKAP4, AKIRIN2-AS1, ALS2CL, ANKS1B, ANXA2P3, AOC2, APEH, ARHGEF5, ARIH2, ARMC8, ARPC5L, ATAT1, ATP2B4, ATRN, B3GALT5, BAG6, BBS9,
BPY2, C6orf15, CAPN10, CAPN6, CAPRIN2, CCDC82, CCR4, CCT6B, CD3E, CD46, CD8B, CDC14A, CDC25A, CDX4, CEND1, CENPA, CERNA1, CHRNB3, CISD1, CNTN5, CNTRL, COLGALT1, COX8A, CPS1-IT1, CRCT1,
CREBZF, CRISP1, CSPG4, CSTF1, CYB561D2, CYLC1, CYP3A43, DDR1-DT, DERL2, DHX30, DLEC1, DLGAP1, DLK1, DNAJB12, DPPA4, DRD3, EDDM3B, ELAVL2, ELOVL1, EMILIN2, ENOSF1, EPCAM, EPPK1, FAAP100, FCF1,
FCN2, FCN3, FGFR1, FOXN1, FUT4, GALNT10, GDF15, GGT1, GJB3, GLP2R, GLRA1, GNAI1, GNL3LP1, GPATCH4, GPD1, GPN1, GPR25, GPR31, GTF3C2, HCRTR1, HIC1, HNF1B, HNRNPH3, HNRNPM, HOXA2,
HSPA12A, HUS1, IFNA2, IL5RA, IMPA2, IMPG2, IRF3, ITGAE, JAK3, JPT2, KAT8, KATNA1, KBTBD4, KCNA3, KCNE1, KCNV2, KCTD9, KDM7A, KIF21B, KIR2DL2, KLK14, KLK7, KLK8, KPNA3, KPNA4,
KRT35, KRT84, KRT8P12, L1TD1, LAMA1, LAMA2, LCAT, LDHAL6B, LMAN1L, LMAN2, LOC729799, LRRFIP1, LTA, LY6G6E, LY9, MAGEA10, MAGEA5P, MAGEA8, MAGEC3, MALL, MAP2K5, MAP3K9, MAP4K2, MAPK13, MCOLN1,
MED14, MED18, MED25, MED8, MELTF, MGAT1, MIA2, MKRN3, MMP27, MRPL39, MRPL44, MRPS18A, MRTO4, MSL2, MTF1, MTMR8, MTRF1L, MUSK, NCAPG2, NIF3L1, NLE1, NOC4L, NOP16, NOVA1, NOX3,
NSD3, NUP98, OCLM, OCRL, OR10C1, OR2B6, OR2H1, OR2H2, OR7E19P, OR7E87P, P3H1, PCBD1, PCNP, PCSK5, PDE12, PHTF2, PIK3C2G, PJA1, PKP3, PNLIPRP2, POLR2L, POLR3K, PPY2P, PRDM2, PRSS1,
PSG3, PSG6, PSG9, PSMB6, PSMD2, PTH1R, PTTG3P, PWAR5, PXMP2, RAB27A, RAB3D, RAG2, RAPSN, RASSF8, RBMXL2, RBMY2FP, RCBTB1, RFPL3S, RHBDD3, RHBDF1, RIPOR1, RNF24, RPAP1, RPN1, RPS3,
RRAS2, RUNX2, RXFP3, SCFD1, SCLY, SCNN1G, SEC22A, SEMA4F, SEMA4G, SGCB, SGMS1, SGSH, SIRPB1, SKAP2, SLC25A31, SLC29A3, SLC35H1, SLC4A10, SLC5A12, SLC5A5, SMAD6, SMG7-AS1, SMPD1, SMYD5, SNTG2,
SOCS3, SOX15, SP2, SPHK2, SRF, STS, SUCLG2, SUPT7L, TAF4B, TBC1D29P, TBX2, TCL6, TEF, TFDP2, TFEC, THEM6, TINF2, TLL1, TMEM238L, TMEM254, TMEM50B, TMPRSS5, TNR, TRAC, TRAM2,
TRGV5, TRPC5, TTI2, TWSG1, TXNDC15, UBASH3A, UGDH, UTP25, VCL, VENTXP1, VIL1, VWA1, VWA7, WRNIP1, ZBP1, ZFP37, ZMIZ1, ZNF197, ZNF208, ZNF324, ZNF35, ZNF407, ZNF749, ZNF783, ZNF8
